# APEC

Organism: Homo sapiens
Source: Enrichr library LINCS L1000 Chem Pert Consensus Sigs
Set type: genes differentially expressed after treatment with a drug or compound
Resource: https://maayanlab.cloud/sigcom-lincs/#/Download

Up-regulated or higher (248):
ABCG1, ABCG2, ADAT1, ADGRE5, ADORA2B, AKR1C3, ALCAM, ALOX15B, ALOX5AP, ANO1, APOLD1, AQP1, AQP3, ARHGEF40, ARID5A, ASPN, AUTS2, BBOX1, BEX3, BRINP2, CA2, CADM1, CASK, CAST, CD200,
CD36, CEACAM1, CEACAM5, CEACAM7, CELSR1, CETN2, CHI3L1, CHPT1, CHST1, CLC, CLDN10, CLEC4A, CLEC7A, CNN3, COL21A1, COPS7A, CORO1C, COX7B, CP, CPA3, CRIP2, CSF3R, CTSE, CX3CL1, CXCL5,
CYBB, CYP2J2, CYP4B1, DCLK1, DDX21, DDX3Y, DGKA, DHCR24, DKK3, DLD, DNAJA3, DNAJC12, DPP8, EAPP, EGLN3, EIF1AY, EIF5A, EML3, EPHX1, EPS8, ESR1, EYA1, EZR, FABP7, FADD,
FADS2, FAR2, FCGBP, FCGR2A, FCGR3B, FDFT1, FGF13, FN1, FRZB, FSCN1, GALC, GAREM1, GASK1B, GCC2, GJA1, GLIPR1, GMFB, GPA33, GPC4, GPM6A, GPM6B, GRB7, GREM1, HBB, HBD,
HEPH, HEY1, HMGCS2, HOPX, HPCAL1, HPGD, HSPB8, IL7R, ITGAE, ITM2A, JAG1, JCHAIN, KCNS3, KDM5D, KLHDC2, KPNA6, LBH, LDLRAD4, LEPROTL1, LHFPL2, LITAF, LPAR1, LRRC17, LST1, LYZ,
LZTFL1, MAF, MAGEA3, MAN2A1, MCM5, MET, METRN, MFAP3L, MFGE8, MICAL2, MID1, MNDA, MPZL2, MTA1, MUC4, NCALD, NCOR2, NDNF, NDRG2, NEBL, NETO2, NGRN, NLRP2, NME4, NOP2,
NOTCH3, NPIPB3, NPL, NRN1, NTRK2, OLFML2A, PCNA, PDPK1, PELI1, PER2, PID1, PIP, PLEKHB1, PLPP1, PLPP2, PLS1, PLXNC1, PON2, PPOX, PRKACB, PRPS2, PTPRO, PTPRZ1, PUF60, PYGB,
QKI, RAB32, RAI14, RASA1, RBM3, RELB, RGCC, RGS1, RIPK1, RNASE6, RNF128, RNH1, RPS4Y1, RPS6KA5, RRS1, RUBCNL, RUNX3, SALL2, SCNN1A, SEC14L1, SEMA5A, SERINC5, SERPINA1, SERPINE2, SHC1,
SIRPA, SIRT3, SLC22A4, SLC25A14, SLC26A3, SLC30A1, SLC39A8, SLC6A3, SLCO2B1, SNX7, SOX9, SPARC, SPON1, SPTAN1, SRGN, SSPN, STAB1, SUB1, SULF1, TCF7, TCN1, TGFBI, THY1, TLR2, TM2D3,
TMT1A, TNC, TNIK, TNS3, TPPP3, TPSAB1, TPSB2, TRIM14, TUBB6, UBQLN2, UBR7, UGT2B28, VCAM1, VPS35L, VWA5A, ZBTB18, ZG16, ZMYM2, ZNF264, ZNF512B, ZNF586, ZNF611, ZYX

Down-regulated or lower (242):
PSD3, SMARCD2, HSPB1, IFI27, BST2, NNT, STK39, AHCYL1, MSRB2, NPDC1, AKR7A3, CDR2L, MTRR, IFIT1, IFI30, EXT1, CLEC11A, HSPB7, AOX1, DNTT, DCXR, SST, DIO1, CD22, NT5C2,
OSBPL3, XPO7, EIF4G3, UBB, TMEM267, DSP, NFKB2, GSTT1, NINL, FSD1, ACSL4, HERC5, DFFB, DIP2C, ASPM, ATP2A3, CIAO2B, DPYD, GPATCH8, ACTB, ZNF146, NCAPD3, LRRC2, MZT2A, FNBP1L,
HLA-B, COL6A3, CAMKK2, PENK, SEMA3B, BDH2, CORO2B, CRYBG3, COQ8A, MTR, COL9A3, FANCL, SLC4A4, P4HA1, CTSZ, ARCN1, TRAPPC3, KLK2, KLHL23, UBE2C, TBC1D9, PIGP, FOSL2, SPART, ODAM,
DMTF1, SLC39A4, NFKBIB, SAP30, MED1, PDGFRA, AGO3, MRPS16, TFAM, DICER1, CD38, GPX3, ISG15, SERPINB2, GNAS, RFNG, BACE2, MACF1, MT1E, TCL1A, TIA1, VPREB1, MDK, TMBIM1, VGLL3,
AKR7A2, GREB1, C1GALT1, GPSM2, EFEMP1, DFFA, GCH1, HACD2, TCFL5, KANK1, ALDH1A3, APOB, SLC25A36, COBLL1, PCGF2, TXNIP, FOXF2, SFN, REG3A, RCBTB1, HLA-F, IGFBP1, DONSON, TPX2, PRSS1,
E2F2, ENOPH1, GLS, RASIP1, TOP2A, MSL1, TFF1, PCNX4, ST18, ARMCX2, SFRP1, HDDC2, KLK11, DKK1, PLOD2, ADIPOR2, MMRN1, RAB25, LGALS1, NBL1, DHRS2, PRDX1, NDUFAF3, KRT15, SPAG5,
MPP1, CAPN2, ETNK1, IFRD2, NDRG1, NFAT5, S100A7, SLC7A9, CLIC3, KLK3, IFITM3, PTGIS, MEIS1, MZB1, SLC38A10, KIF14, S100A13, BPHL, CTH, MCOLN3, PIK3C2B, SLC25A24, SLC25A4, MT2A, USP13,
NR4A2, G0S2, PCP4, DPP4, PRPSAP1, DEFA5, ASS1, ADA, CHEK1, NR1D2, RAB29, SOAT1, SLC17A9, EFHD1, MICB, HSP90AA1, CSRP2, TJP2, VNN1, AMOTL2, NPY, PEG3, ENPP2, INSM1, SAV1,
VPREB3, CHST15, MYO5C, GSTM3, KIF1B, PAX6, ARG2, IFI44, CYBA, RPRD1A, XAF1, KRT16, CHN2, REG1A, LCN2, CCNG2, CYBC1, XBP1, SGK1, CLDND1, WASF1, GATA6, PTTG1, KRT19, C4BPB,
SH3YL1, ANGPT1, SYCP2, PBX3, LOX, CCL8, SNAPC1, S100A6, CPE, TMEM147, SMC1A, IGLL1, S100A14, RHOBTB3, MAMLD1, IFITM2, PDLIM5
